# Jak1 druginhibition mouse GSE38335 sample 1940

Organism: Mus musculus
Source: Enrichr library Gene Perturbations from GEO
Set type: genes differentially expressed after knockdown, knockout, mutation or overexpression of the named gene
Resource: http://www.ncbi.nlm.nih.gov/geo/

Up-regulated or higher (258):
1200016E24RIK, 1700042O10Rik, 2010315B03Rik, 2310035P21Rik, 2310068C19Rik, 2510017J16Rik, 2610008E11Rik, 2700049A03Rik, 2810428J06Rik, 2900052L18Rik, 3110040M04Rik, 4833420G17Rik, 4930466K18Rik, 5530402H23Rik, 5530601H04Rik, 5730453C05Rik, 5930405F01Rik, 8430437O03Rik, A030001D16Rik, A130040G06RIK, A130071D04Rik, A630026N12Rik, A930026B05Rik, Abcg1, Abhd18,
Ahnak2, AI131651, Aldh6a1, Ampd3, Anln, Appl2, Arhgef39, Arrdc3, Arsk, Art4, Arxes2, Asb11, Atosa, Brip1, C78760, Castor2, Cbr4, Ccdc117, Ccdc186, Ccdc38, Ccng2, Ccpg1, Ccsap, Cd200r4, Cdc25b,
Cdc25c, Cdc7, Cdk19, Cdkn2d, Cenpc1, Cenph, Cenpk, Cenpl, Cenpn, Cenps, Cenpu, Cep55, Chek2, Cirsr, Ckap2l, Clk1, Cnot6l, Col5a1, Colec11, Coq8a, Cpne1, Crebrf, Ctns, Cxcr4, Cxxc5,
D10Ertd761e, D13Ertd37e, D18ERTD232E, D230044B12Rik, Ddb2, Ddx43, Depdc1a, Depdc1b, Dhfr, E030016H06Rik, E2f2, E330018D03RIK, Eef2k, Egfl6, Eldr, Epor, Fam117a, Fam174c, Fbxl20, Fcho2, Ffar2, Frat2, Gadd45a, Gigyf1, Gins2,
Gm19325, GM19827, GM20265, Gm2590, Gm4349, Gm5817, Gm9895, Gp5, Haus4, Hba-a2, Hbp1, Heca, Hemgn, Higd1c, Hpse, Ica1l, Idh1, Ifnz, Il15, Ints6l, Iqcb1, Jun, Kel, Kif11, Kif20a,
Kif22, Klf1, Klf11, Klhdc1, Klhl24, Lig1, Lncpint, LOC100503297, Lockd, Lpin1, Lrrc73, Lrrc75a, Marf1, Mastl, Mbd4, Mcm7, Mex3b, Mfsd2b, Mns1, Mtmr4, Myl6b, N4bp2l1, Nadk2, Naga, Narf,
Natd1, Nbeal1, Nbr1, Ncapd2, Ncapg, Ncaph, Ndc80, Neil3, Nemp1, Nemp2, Nfe2, Nuf2, Nusap1, Oga, Oip5, Osbpl1a, Paip2, Parpbp, Pcmtd2, Pdcd4, Pde3b, Pdzk1ip1, Pfkfb1, Phka2, Pik3ip1,
Pik3r6, Pimreg, Prc1, Prex1, Prkcd, Ptprc, Rab38, Rasa3, Rb1cc1, Rbl2, Redrum, Rhag, Rhbdf1, Ripor1, Rnf103, Rnf125, Rnf167, Senp7, Sesn1, Sgo1, Sgo2a, Six4, Ska2, Slc17a5, Slc23a3,
Slc25a45, Slc45a4, Slc6a20a, Snrk, Spa17, Spag5, Spata1, Tacc3, Tasl, Tbc1d10c, Tbc1d4, Tcp11l2, Tes3-ps, Tesk2, Tgfb1i1, Tifa, Timeless, Tmcc2, Tmt1a, Tmt1a2, Tmt1a3, Tnfaip2, Tnfaip8l2, Tnrc6b, Tonsl,
Tpra1, Treml4, Triobp, Trp53inp1, Trpc6, Ttk, Txndc16, Ubald2, Ube2t, Uhrf1, Vmn2r96, Wdr45, Xkr5, Rad51, Ypel2, Ypel3, Zbtb16, Zbtb8b, Zer1, Zfp217, Zfp362, Zfp385a, Zfp40, Zfp810, Zfp811,
Zfp874b, Zfp945, Zfp963, Zkscan14, Zkscan4, Zmat1, Zmym2, Zrsr2-ps1

Down-regulated or lower (341):
Cdk18, Dusp5, Cd69, Gm9484, Adgre1, Rhbdf2, Pdcd1lg2, Nop16, Irf2bpl, Foxn2, Pak6, Btbd19, Irf9, Wdr77, Stat3, 9630010G10Rik, Frmd6, Ralgapa2, C330006P03Rik, Zfp109, Bend3, Nhlrc1, Map2k3os, Adam8, Tyw3,
Ptpn4, Spp1, Eps8, Fndc3a, Eif2b3, Rtn4, Ly75, Ddx31, Tnfrsf12a, Pilrb1, Mybbp1a, Lpxn, 1110002E22Rik, 2010109K09Rik, Add2, Tsr1, Dusp2, Tln1, Eya2, Ccdc86, Hmga1b, GM3626, Ikzf2, Gm10036, Zfp296,
Ier2, Zbtb38, Plec, 5033430I15Rik, Cebpb, Zfp451, Syne3, Pop1, 1810006J02Rik, Rrp8, Hk2, LOC102633824, Slc12a4, Dusp4, Slc16a6, Mc1r, Yars2, Serinc2, Slco4a1, Clec2i, Irf5, Npm3-ps1, Gnl3, Mex3a, Antxr2,
Hmox1, Chsy1, Bbs12, Rcor2, Yrdc, 5430414B19Rik, Ccnd2, Etv5, Egr2, Cltrn, Eif1a, Kcnk5, Gm3924, 2610318N02Rik, Dyrk3, Arid5a, Serpinb9, Bysl, Trmt61a, Blcap, Gemin4, Pim1, Rrp9, 2410002F23Rik, Hilpda,
Utp4, Dock10, Zswim7, 4930581F22Rik, F2rl2, Ptgir, Dusp7, Spred1, Rrp12, Tatdn2, Polr1g, Sorbs1, Il4ra, Nolc1, Ddi2, Muc20, Neb, Gtpbp4, Aopep, Urb2, Tnf, Dock5, St6galnac4, Eef1e1, Osm,
Morrbid, Niban2, Man1a, 2310001H17Rik, Fat2, Elac2, Csf2rb, Slc25a32, Flt3l, Il34, AIM1, Junb, Dnd1, Lamc1, Exosc1, Pprc1, Nfil3, Ccnb1ip1, Mir155, Mars2, Mtap, D8Ertd56e, Plxdc2, Ptgs1, Rasa2,
Cd53, Bcl2, D16Ertd472e, Gda, Mapkapk3, Cdr2, Sco2, Noc3l, Fam185a, Wdr89, Id2, Emilin2, Kcnn4, A130078K24Rik, Lrp12, Bzw2, Gimap5, Ca12, Egr3, Inpp5a, Nop2, Sbno2, Dusp6, Ston2, Utp14a,
Selp, Pelo, AI956758, Pus7l, Gm5879, Etv6, Tfap4, Tpst2, Fosl2, Snhg16, Hs6st1, Srm, Pim2, Chchd4, Knop1, Tnfrsf9, Nfkbid, Tnfaip8, Gzmb, Id1, Trib3, Hsh2d, Dok2, Alox12, Noc2l,
Mir1949, Mrps18b, Tnfrsf21, Syt16, Ankrd13b, Fos, Ikzf4, Slc11a1, Zfp593, Nxn, Dnmt3l, Aoc3, Bhlhe40, Gpatch4, Mrto4, Csrnp1, Prag1, Cish, Snhg26, Olfm3, Pex11a, Osbpl3, Timm9, Podxl, Septin9,
Dph2, LOC100505026, Cxcr2, Snhg17, Socs3, Abcb9, Kctd15, Snx24, Pgs1, Fosl1, Tgfb1, Tgtp1, Ifrd1, Polr1b, BB166591, Tbrg4, Riox1, Dusp14, Celf4, Hgh1, Nrp, Tnfsf14, Arf2, Txnrd1, Nfkbiz,
Apobr, Lrp8, Slc5a6, Pdss1, Trim16, Gm17586, Dctd, Tspan4, GM19773, Fpgs, Plaur, Mir17hg, Nsf, Pwp2, Mak16, Tgm1, Noct, Fes, LOC433197, Il23a, Nle1, A030007N12Rik, LOC100504828, Padi2, Capn2,
D3Ertd740e, Dnajc27, Serpine1, Slc19a1, Rhoq, C80425, Slc1a5, Pank3, Rrp1b, Myc, Pdlim5, Rnf183, Stk40, Klf16, 5033423O07Rik, Nek6, Nupr1, Zfp36, Tns1, Atf6, Polr3d, Gvin1, Ndufaf4, Serpinb1a, Wdr43,
Serpina3g, Kti12, Grwd1, Fitm2, Ctrl, Tmem185b, Tmem51, Arv1, Eif4e, Igf2bp2, Sinhcaf, Adat2, Rab20, Txnrd3, Surf6, Usp17la, Tspan5, Tbxas1, Tlcd2, Gfod1, Dlx1, Adora3, Btla, Furin, Ccdc137,
Axl, Ier3, Icam1, Mcrip2, Ppan, Fgl2, Enah, 9630019E01Rik, Phykpl, Slc6a4, Zbtb12, Apoe, Usp36, Rrs1, Rin1, Peg12

Study: GSE38335
